Refining Brucellosis Diagnosis Blood GSE69597 2
Homo sapiens, Enrichr library RNAseq Automatic GEO Signatures Human

Study: GSE69597
Set type: genes differentially expressed between conditions of a GEO RNA-seq study

Up-regulated or higher (250):
DLEC1 TNS1 CPAMD8 HBD TRIM3 SLC7A5 SNED1 EPB42 RP13-582O9.6 GARIN1A TENT5C WASH4P DDX11L10 BTN2A3P CEP170B UVSSA YBX3 AGAP12P KCND1 FHL2 PPFIA4 AC009950.1 FBXO9 TMEM86B FBXL8
CAPN15 FAM117A GPRC5B HEMGN ACVR2A ATP5F1EP2 CTSK B4GALNT4 ADSS1 NPIPA3 CYP2D7 FHAD1 ADAMTSL5 CDHR4 PWP2 ITGB4 LMNTD2 RNASE10 CTNNAL1 NEDD4L ABCC13 IKBKGP1 RP11-98J23.1 SPDYE2 NUTM2E
FLYWCH1 PBX4 RTEL1-TNFRSF6B XRCC3 CLEC12B ZMYND10 CCDC200 SLC6A9 SLC4A1 RP11-5A19.5 BORCS7-ASMT BCL2L1 TCAF2P1 TRAV12-3 XKR3 DGKQ ACTG1P2 TMPRSS9 CA1 RASA4DP ACKR1 EIF2AK1 SBDSP1 CCDC163 ISCA1P1
EPHB4 PPP4R1L RP11-726G1.1 MAGED4 RAP1GAP TRBV6-5 GPR75 ENTPD2 ZCCHC18 IL9RP3 KRT1 SLC1A7 TMEM80 GIMAP3P IFIT1B MYRF NEFL CHKB-CPT1B LTBP4 KRT77 PCDHGB6 RP11-45M22.4 LAMB2 ME3 RYR3
TRIM58 ABCB6 AL023806.1 UBB MPP1 MYL5 RANBP10 UBAP1L ZNF653 GNMT SLC14A1 IQCN ESPN RAB3IP CRIPAK MIMS2 ISM1 GPR146 TMCC2 TFDP1 SELENBP1 TMOD1 RP13-39P12.2 KCNH3 PLEKHG5
CRYBG2 PABPN1L MKRN1 FECH DDX12P RIOK3 ACCS GSPT1 NPHP3-ACAD11 RP3-403A15.5 RP4-576H24.4 AHSP BCO2 ACP6 ITLN1 C21orf58 CTD-2410N18.5 DNAJA4 HECTD3 AOC1 KLF1 CDK3 BAIAP2L2 CARNS1 SLC25A29
SMIM5 POC1B-GALNT4 BPGM EDA MXI1 MNMIP1 AC002985.3 RP11-216M21.1 DCAF12 NTPCR MARCHF8 AMZ2P1 POU6F1 ADAM29 KNDC1 CH17-64J14.4 RP11-452G18.2 POLM IGFBP2 MFSD2B CACNB1 IFT122 PFN2 KLC3 CARD19
RAC1P2 PNPLA2 ZNF620 SPTB ZC3H11B HSF4 RPL13P12 RPS2P46 MEIOC CTD-2021A8.2 RP11-723O4.6 TRIM10 CA6 RP4-765C7.2 ALAS2 NBPF13P WNT10B KCNT1 NPIPB6 PGF QRICH2 SNCA LGALS3 MROH6 RNF10
MOCS1 ULK1 LSS RHEBP1 ACHE CYP26B1 IGHMBP2 IDUA CHST6 CYP2D8P CCDC183 SLC39A13 CADM4 RP11-34P13.16 ACTG1P11 MICALL2 FN3K PLEK2 C5orf58 SFRP2 OR2W3 ICAM5 MTCO1P12 PPP1R16A KAZN
GMPR RP1-130H16.18 AC138035.3 CICP4 MAP10 GPR63 YJEFN3 MCOLN3 RBM44 RHCE SLC25A53 FBXO7 AL354822.1 CRPPA WDR45 NOXA1 SENP3-EIF4A1 PTK6 ADIPOR1 OSBP2 LGALSL MBNL3 ASCC2 RP11-111H13.1 HAGHL

Down-regulated or lower (250):
HNRNPUL2, TSLIG3A, IFITM3, CPVL, OASL, GGCT, VPREB3, UPF3B, METRNL, PCCA, TNFRSF17, NUCLEOLIN, OSTF1, IWS1, RPS26, BTK, STEEP1, UFSP2, TPK1, DLD, CPA3, HBEGF, VIPR2, TMEM164, LILRA3,
ENPP2, ESF1, SNX2, TLE1, P3H2, RNASE6, STS, FMN1, PRELID1P1, HLA-DRB1, IGLV3-21, SEZ6L, RTCB, ARLN, CDK11A, F2RL1, TOMM34, TSN, PTK7, WAPL, MARCO, QNG1, DUSP5, GZMK, PPT1,
LIMS2, UTP3, SMARCAL1, SCARB1, IGKV1-8, PKIG, CD1C, DNAH6, ACTL10, IFI30, COQ2, DDX49, PDIA6, IGHM, PID1, PIGF, SNW1, HNRNPA1, SARDH, CHCHD4, LRRC28, HLA-DRA, EPHB2, BTN3A2, IGKV4-1,
FPR3, SLC35D4, TAF13, TAF15, IER5, PRIM2, OPN3, NAPSB, CCR9, CD68, GPAT3, SLC31A1, CWF19L1, FCN1, GLMP, VMA12, COMMD9, SLC30A9, FXR1, TMEM216, RAB20, LLPH, HNRNPA2B1, SMIM14, LILRA6,
GGH, INHBE, NBEA, NANP, RPL12P38, FES, PSMD10, TAPT1, GIMAP7, ANXA5, CD40, ZBTB3, PNOC, LARGE1, PPA1, AOAH, MTRES1, HTATIP2, GPR34, ZNF766, NUP93, UNC50, USP27X, SCPEP1, PSPC1,
HMGCL, PEX11A, KMT5B, STAC3, ANXA1, CXCR6, GDPGP1, CERS4, HACL1, RP11-762I7.5, RBM8A, LILRA5, NT5C3AP1, FFAR3, ADAP2, CLHC1, BAIAP2, RPL13AP3, ZNF438, RP1-283E3.4, TRBV12-3, RPE, FAM32A, NDRG3, TFCP2L1,
COQ5, YWHAH, LY86, LILRA4, SLC27A2, MTFP1, CCR5, ACBD3, SDHAF2, ZNF684, SEMA4A, GPR180, VSTM1, SCIMP, BST2, USP47, MERTK, SLC46A2, SNAP29, IGKV1D-33, ASPRV1, ZC3H10, RP11-423H2.1, KIF28P, PRDX4,
LTV1, ITM2A, KIR2DL4, RIOX2, SCRN1, RABIF, BCCIP, SH2D1B, HLA-DMB, SLC12A2, DNAJA1, IFITM1, ZBED10P, RHEX, C1GALT1C1, MMP28, MAGEF1, FUCA1, PALD1, KCTD5, MYO1A, FCF1, ZNF394, C22orf46P, RPL14P1,
SUPT16H, NDUFC2, THBS1, IRF8, MAPK9, TGFBI, H2BC21, FAM86C1P, ADPRH, HSP90AB1, IDH3A, PUDP, FHL3, CIDEB, TIGIT, HLA-DOA, MAK16, APOBR, NUDT16, CD163, MRPL40, GTF2B, SWAP70, IGLL5, MAD2L1BP,
GSTM4, ALDH3A2, AVEN, ITM2C, VPS4B, PDCD4, TBC1D31, P2RX5, TKTL1, MAP2K6, ZW10, GALNT4, CD74, GPATCH4, SH3RF1, HSPA9, SLC4A10, HNRNPAB, SORT1, IGLV1-51, CCDC138, CD86, IFT56, KNSTRN, SF3A3
